CPC006 A549 6H-thioridazine hydrochloride-10.0
Homo sapiens, Enrichr library LINCS L1000 Chem Pert

Set type: genes differentially expressed after treatment with a drug or compound
Resource: https://clue.io/

Up-regulated or higher (49):
ABCC8, ADAM20, ADAM28, ADH5, AKAP13, AMOT, AMZ2, ANK1, APEH, ARHGAP12, ASMT, ATP6V1C1, BIRC2, C2CD5, C2orf68, C2orf72, C6orf47, CACYBP, CAPZB, CBLL1, CBX3, CDH3, CDK4, CENPM, CENPN,
CHRDL1, CIZ1, CLTA, COL1A1, CYP2R1, DEXI, FBXO24, FERMT2, GTF2H3, HUS1, IDUA, IFNA2, ITGB5, JUN, NOTCH1, PMAIP1, PNLIPRP2, PPARG, PRKAG2, PROS1, PTK2B, RAD50, RETREG2, STK10

Down-regulated or lower (18):
ANKRA2 ARID5B ASGR2 AURKA C3 CAPN10 CBR3 CHD8 CYP4A11 DPT GNA11 JADE2 ME2 NFKBIE NUDT21 SPEN SYK XBP1
